Organism: Homo sapiens
Source: KEA3, L1000FWD kinase drug targets library
Content: genes that change under drugs that target the kinase (L1000)

Genes (458):
WNK1, ADD3, ARG2, MAP3K5, ST18, MXRA7, OSTM1, LOXL2, TFAP2A, COL2A1, IRS2, SEZ6L2, MAPT, ZNF185, PRDX2, MYOT, LYVE1, GPX2, MFAP5, CSF1R, AKR1C1, MGLL, IGFBP1, ACTG2, TFRC,
TOMM34, EFEMP1, NLRP3, MAFF, HMGN3, NOP53, SYT1, MRPS16, IGFBP5, BAG2, COL1A2, ACKR1, CLEC7A, ASMTL, TFF1, RAPGEF5, SLC75A1, MICB, CIAO3, UPK1B, TXNIP, GSTA4, ZNF423, LRRC8D, NFATC4,
ABCG2, MGP, PLAU, COCH, CTSB, PLIN2, TPD52, SEMA3C, MYL1, GPC4, GOLGA8A, EPAS1, ISL1, PVALB, PCNA, SRPX, ATP2A3, MAGEA6, MICAL2, RUNX1T1, CANT1, CD24, RAB15, DIXDC1, TPSAB1,
ERBB3, RBMS1, AREG, MSMO1, CD59, MBNL2, MAGEA3, LAMC1, SASH1, PPP2R3C, GEM, NTAN1, FABP5, SRSF7, XPNPEP1, TNFRSF11B, DTNA, MATN2, LPIN2, LHFPL6, TRD, TNFSF10, DNAJB1, HEATR1, CTSH,
PDZK1IP1, BBX, TGFBR2, KRT20, RAB40B, TNNC2, AUTS2, MTCL1, BASP1, RHOBTB3, GSTA1, ARHGEF6, GATM, TMEM63A, SRPX2, TENT5A, CCL18, ISG15, IER5, IGF1, HAS2, KRT7, TSPAN3, CTH, KCNK3,
ASNS, CHI3L1, ACSL4, TAGLN2, SPARC, GRB7, GREM1, MAP7, COBLL1, MAGEB2, LPL, ELOVL2, TMEM126B, DDIT4, MECOM, PTX3, RASSF4, TSC22D1, SOX9, KCNJ15, FXYD5, TWF1, PROM1, CD14, NETO2,
ALDH6A1, S100A12, LPAR6, CALR, E2F5, TARS1, SAMD4A, HSD11B1, CYP4B1, LYPD1, TFAP2B, CSTA, RAB38, LEFTY2, MT1HL1, RUBCNL, GJA1, HSPA1A, TPD52L1, CXCL13, HERPUD1, HSP90AA1, PEA15, NTRK2, NBR1,
AFF1, RAP1GAP2, SLC7A7, ITGB5, TDO2, RRS1, PPARG, POU4F1, IL1RAP, IFITM1, MYL2, SQSTM1, BACH2, CAPN6, PTPRN2, H2AC6, SLC52A2, TIMP4, NR2F2, TPST2, PSAT1, ADORA2B, NUSAP1, FKBP1A, PRUNE2,
LAMP2, PSMB8, RTN1, SPON1, GABRE, AKR1B10, OBSL1, S100A8, SLC38A6, PSPH, HSPH1, PDZK1, ACAT2, OLFM1, CHGB, FABP1, HBB, GADD45B, CCND1, MPHOSPH6, NCAM1, SRSF2, LSP1, RGS5, FIS1,
MT1X, NRCAM, ARMCX1, GLA, HBP1, HSPA4, TCL1A, CKM, JMJD6, PCSK1N, ZBTB10, COX16, FOXO1, FHL1, SPINK1, PHF11, PCK1, TNNT1, FABP4, IGFBP4, SLC20A1, CD93, FOSL1, CLIC4, SLPI,
CPB1, NEB, EGR1, PACSIN3, TUBB2A, SLC1A5, ELK3, SLC26A3, ALDH2, MT1H, MYBL1, WLS, CSRP1, TNNI1, CCN3, IGHD, TRIB3, H2BC8, CA2, COL9A3, HOMER3, NUPR1, ANXA1, PCK2, CCR2,
RPIA, PDZRN3, CLU, VCAN, AKR1C2, H1-0, CCNB2, ACSL3, ELP1, MOCOS, MARS1, NR3C1, MNDA, G3BP1, TMEM158, PHGDH, TNFRSF12A, MSRB2, P2RX5, ASS1, FAP, MYL6B, CRYAB, AARS1, BIK,
FN1, ACTN1, IGL, SORD, TFPI2, PRKCA, AKAP12, KPNB1, SMYD2, S100A14, GPRC5B, EXPH5, CIRBP, INSM1, SLC37A4, HLA-DQB1, CDK18, TNNC1, PLCB1, TBC1D1, ITGAE, IGFBP2, RGS20, CD36, PLAT,
ANXA11, GAL, SCD, PLTP, PSMB4, HLA-DQA1, LDB3, ALDH1A3, FBXL12, PCLAF, MAP2K3, OLFM4, KRT17, CCND2, EYA1, CELSR2, KRT23, HES1, BAZ1A, SORBS2, PLAC8, PPIB, HSPA9, NTS, COL4A5,
CADM1, SLC7A11, LY6E, TCF4, HPGD, FZD1, TWIST1, CXCL8, UBE2L6, NEBL, RAB25, S100A10, MAGED1, GULP1, ID3, IER3, PLA2G2A, PKP4, ADM, AKR1C3, CNN3, PSMA7, TMEM176B, RAD23B, VAMP2,
FJX1, RETREG1, SELENBP1, SELENOP, DIPK1A, DLD, DMTF1, YIPF3, LRIG1, CELF2, SLC47A1, PNMA8A, CDC42EP3, CDKN1B, SLAMF7, TARBP1, GARS1, SHMT2, PDGFD, SFN, MB, THAP12, CCDC86, TPBG, ARMCX2,
GNA11, KDM5B, CYTL1, CTSK, SERPINA1, CHD7, UGP2, CD52, FAR2, SYNM, RFC5, DHRS2, MARCKS, TIMP3, GNAS, SARS1, CD40, HIRA, C1S, MYO10, WT1, JUP, NPTX2, SORBS1, CAV1,
SEMA3B, CST3, PNRC1, PCSK1, HMOX1, F3, NPY1R, RNF130, TTN, HAL, NOTCH2, CALCA, PRKD3, ELOVL5, MT1M, RND3, PAPSS2, THY1, RTN2, ETV1, KCNN2, ACTA2, CD44, CSF2RB, STX1A,
ALG8, HSP90B1, B4GALT5, DDX39A, GLS, UBE2J1, DHRS11, CHN1

Set: AKT1.IGF1R CPC006 SW620 6H:BRD-K13049116-001-01-6:10
